CPC006 SKM1 6H-gemcitabine-0.08
Homo sapiens, Enrichr library LINCS L1000 Chem Pert

Set type: genes differentially expressed after treatment with a drug or compound
Resource: https://clue.io/

Up-regulated or higher (108):
- KCNK5 (potassium two pore domain channel subfamily K member 5)
- DCAF6 (DDB1 and CUL4 associated factor 6)
- HADH (hydroxyacyl-CoA dehydrogenase)
- GULP1 (GULP PTB domain containing engulfment adaptor 1)
- AQP1 (aquaporin 1 (Colton blood group))
- FZD3 (frizzled class receptor 3)
- ACAA2 (acetyl-CoA acyltransferase 2)
- FBLN2 (fibulin 2)
- PLXDC1 (plexin domain containing 1)
- ARID5B (AT-rich interaction domain 5B)
- TADA3 (transcriptional adaptor 3)
- ELK4 (ETS transcription factor ELK4)
- NUDT9 (nudix hydrolase 9)
- KNL1 (kinetochore scaffold 1)
- ACBD3 (acyl-CoA binding domain containing 3)
- KCND3 (potassium voltage-gated channel subfamily D member 3)
- PGGT1B (protein geranylgeranyltransferase type I subunit beta)
- ATP2B2 (ATPase plasma membrane Ca2+ transporting 2)
- SLC3A2 (solute carrier family 3 member 2)
- BTBD3 (BTB domain containing 3)
- RFPL2 (ret finger protein like 2)
- ADARB1 (adenosine deaminase RNA specific B1)
- IDUA (alpha-L-iduronidase)
- COPZ1 (coat protein complex I subunit zeta 1)
- YRDC (yrdC N6-threonylcarbamoyltransferase domain containing)
- OR2J3 (olfactory receptor family 2 subfamily J member 3)
- FZD1 (frizzled class receptor 1)
- PYY (peptide YY)
- ITGA2B (integrin subunit alpha 2b)
- NALF2 (NALCN channel auxiliary factor 2)
- ERAP1 (endoplasmic reticulum aminopeptidase 1)
- CDC20 (cell division cycle 20)
- LAMB4 (laminin subunit beta 4)
- TXNRD1 (thioredoxin reductase 1)
- XK (X-linked Kx blood group antigen, Kell and VPS13A binding protein)
- APMAP (adipocyte plasma membrane associated protein)
- ABCE1 (ATP binding cassette subfamily E member 1)
- SSTR3 (somatostatin receptor 3)
- HUS1 (HUS1 checkpoint clamp component)
- HFE (homeostatic iron regulator)
- DBP (D-box binding PAR bZIP transcription factor)
- HEMK1 (HemK methyltransferase 1, mitochondrial release factors N(5)-glutamine)
- SLC22A1 (solute carrier family 22 member 1)
- MPP3 (MAGUK p55 scaffold protein 3)
- DCAF11 (DDB1 and CUL4 associated factor 11)
- KCNMA1 (potassium calcium-activated channel subfamily M alpha 1)
- PLXNA1 (plexin A1)
- PNMA2 (PNMA family member 2)
- DTNA (dystrobrevin alpha)
- LAG3 (lymphocyte activating 3)
- CCKAR (cholecystokinin A receptor)
- CDC40 (cell division cycle 40)
- STUM (stum, mechanosensory transduction mediator homolog)
- CEP76 (centrosomal protein 76)
- CYLD (CYLD lysine 63 deubiquitinase)
- CAST (calpastatin)
- CCDC81 (coiled-coil domain containing 81)
- PPAN (peter pan homolog)
- ATG9A (autophagy related 9A)
- RPL18 (ribosomal protein L18)
- FBXO7 (F-box protein 7)
- RFX1 (regulatory factor X1)
- BBS4 (Bardet-Biedl syndrome 4)
- PRX (periaxin)
- DSP (desmoplakin)
- WASHC3 (WASH complex subunit 3)
- MPZL1 (myelin protein zero like 1)
- AKR1C3 (aldo-keto reductase family 1 member C3)
- HOMER2 (homer scaffold protein 2)
- ALDH18A1 (aldehyde dehydrogenase 18 family member A1)
- FSD1 (fibronectin type III and SPRY domain containing 1)
- EPS8L1 (EPS8 signaling adaptor L1)
- DICER1 (dicer 1, ribonuclease III)
- C1QA (complement C1q A chain)
- IL21R (interleukin 21 receptor)
- PGAM1 (phosphoglycerate mutase 1)
- CCR9 (C-C motif chemokine receptor 9)
- AURKA (aurora kinase A)
- IGF2BP2 (insulin like growth factor 2 mRNA binding protein 2)
- ITCH (itchy E3 ubiquitin protein ligase)
- CRBN (cereblon)
- AKR1A1 (aldo-keto reductase family 1 member A1)
- ESR1 (estrogen receptor 1)
- HAVCR1 (hepatitis A virus cellular receptor 1)
- CHAC1 (ChaC glutathione specific gamma-glutamylcyclotransferase 1)
- GTF2H2B (general transcription factor IIH subunit 2B (pseudogene))
- GPATCH1 (G-patch domain containing 1)
- CCND2 (cyclin D2)
- CARMIL1 (capping protein regulator and myosin 1 linker 1)
- ALDH7A1 (aldehyde dehydrogenase 7 family member A1)
- PREPL (prolyl endopeptidase like)
- ANO10 (anoctamin 10)
- ADH5 (alcohol dehydrogenase 5 (class III), chi polypeptide)
- ARIH2 (ariadne RBR E3 ubiquitin protein ligase 2)
- ABHD2 (abhydrolase domain containing 2, acylglycerol lipase)
- TCF12 (transcription factor 12)
- EDA2R (ectodysplasin A2 receptor)
- FOXI1 (forkhead box I1)
- CTDP1 (CTD phosphatase 1)
- AGO2 (argonaute RISC catalytic component 2)
- SLC26A1 (solute carrier family 26 member 1)
- COPZ2 (coat protein complex I subunit zeta 2)
- PHC1 (polyhomeotic homolog 1)
- MSX1 (msh homeobox 1)
- CREB3L1 (cAMP responsive element binding protein 3 like 1)
- SRC (SRC proto-oncogene, non-receptor tyrosine kinase)
- ATXN10 (ataxin 10)
- AKAP13 (A-kinase anchoring protein 13)

Down-regulated or lower (57):
NUP93, EIF1B, HDLBP, DDX17, FGF2, GTPBP4, PGRMC1, CD84, CASP6, EIF5A, GATA3, BCL7A, ZNF83, FAM53B, GHRHR, DDX19A, SEC61A2, CD163, ASMT, KRT31, OXCT1, PACSIN3, ATG12, DHRS2, HROB,
CEACAM5, ACOT9, GPATCH3, ENOPH1, SLC35F2, GLUL, ARHGAP35, WIPI1, VPS28, BCL2, DAXX, RAB11FIP2, ZNF862, ANKRD36BP2, ASB1, CLCNKB, ATP5MJ, TFDP1, ARHGAP32, CNTLN, GOLGB1, CDC42, NPR2, DDR1, ELSPBP1,
ZNF821, ADCY2, CLASP2, CLEC7A, ACKR4, BTN3A1, KRT4
